Organism: Homo sapiens
Source: Harmonizome dataset CMAP Signatures of Differentially Expressed Genes for Small Molecules
Set type: small molecule perturbation
Association: gene-small molecule associations by differential expression of gene following small molecule perturbation
Measurement: gene expression by microarray

Increased expression (100):
ACACB ACTN1 ADAMTS9 AHCYL2 AIRE ALDH1L1 ALDH4A1 ANK3 AP5S1 BLZF1 BTF3P11 BTNL3 CACNB1 CACNB2 CAPN3 CDK5R1 CDK5R2 CLEC1B CLN6 COL7A1 COPE CPE CRABP2 CTNND2 CUX2
CXCR3 ELK4 EPHB1 EPHB2 EPHB4 F12 FAM76A FBXL7 FN1 FYB1 GLP1R GPR22 GRM8 GSTA3 HCG4 HDAC6 HIGD2A HSPA2 HYAL1 IL37 KLHL36 KPLCE KRT18 KRT81 LAMB4
LCMT2 LHX2 MAN1A2 MAP4 MAPK13 MID2 MIR9-1HG MLLT10 MLN MTARC2 NBL1 NCAM1 NCOR2 NES PARP3 PDGFRA PIDD1 PPIL2 PTGDS PTGIS RAB27B RAPGEFL1 RDH5 RUSC2 SBNO2
SLC17A2 SLC1A7 SLC24A1 SOCS2 SPOCK3 SPRR3 THRB TJAP1 TP63 TRIM3 TSC2 TSC22D2 TTLL1 TTLL7 UBOX5 VIPR2 VPS41 WHRN YLPM1 ZC3H7B ZER1 ZNF137P ZNF174 ZNF407 ZNF471

Decreased expression (97):
- NXPE3 (neurexophilin and PC-esterase domain family member 3)
- MEGF8 (multiple EGF like domains 8)
- NSUN6 (NOP2/Sun RNA methyltransferase 6)
- FOXO4 (forkhead box O4)
- C1orf105 (chromosome 1 open reading frame 105)
- TSSC4 (tumor suppressing subtransferable candidate 4)
- LRRC20 (leucine rich repeat containing 20)
- PYGB (glycogen phosphorylase B)
- ACADSB (acyl-CoA dehydrogenase short/branched chain)
- PMP22 (peripheral myelin protein 22)
- MEFV (MEFV innate immunity regulator, pyrin)
- FAABTP (fatty acid amide binding transmembrane protein)
- RNF122 (ring finger protein 122)
- ZNF185 (zinc finger protein 185 with LIM domain)
- MUL1 (mitochondrial E3 ubiquitin protein ligase 1)
- CBX7 (chromobox 7)
- P2RX5 (purinergic receptor P2X 5)
- CD3D (CD3 delta subunit of T-cell receptor complex)
- ATG10 (autophagy related 10)
- KIAA0319L (KIAA0319 like)
- GAA (alpha glucosidase)
- RAP1GAP2 (RAP1 GTPase activating protein 2)
- NACA2 (nascent polypeptide associated complex subunit alpha 2)
- PRF1 (perforin 1)
- MAST3 (microtubule associated serine/threonine kinase 3)
- SLC2A6 (solute carrier family 2 member 6)
- TIGD6 (tigger transposable element derived 6)
- ZDHHC14 (zDHHC palmitoyltransferase 14)
- IL24 (interleukin 24)
- ADAMDEC1 (ADAM like decysin 1)
- SLC68A1 (solute carrier family 68 member 1)
- VPS33A (VPS33A core subunit of CORVET and HOPS complexes)
- OR7E47P (olfactory receptor family 7 subfamily E member 47 pseudogene)
- PTCD1 (pentatricopeptide repeat domain 1)
- LOC100286895 (cell division cycle 27 homolog pseudogene)
- SKIC2 (SKI2 subunit of superkiller complex)
- CYP2B7P (cytochrome P450 family 2 subfamily B member 7, pseudogene)
- USP27X (ubiquitin specific peptidase 27 X-linked)
- TSPAN13 (tetraspanin 13)
- RFNG (RFNG O-fucosylpeptide 3-beta-N-acetylglucosaminyltransferase)
- GPX2 (glutathione peroxidase 2)
- PNOC (prepronociceptin)
- CIDEC (cell death inducing DFFA like effector c)
- PCDHGA10 (protocadherin gamma subfamily A, 10)
- VCPIP1 (valosin containing protein interacting protein 1)
- FARP2 (FERM, ARH/RhoGEF and pleckstrin domain protein 2)
- ARMC6 (armadillo repeat containing 6)
- PIM2 (Pim-2 proto-oncogene, serine/threonine kinase)
- FCMR (Fc mu receptor)
- NBEA (neurobeachin)
- FMO4 (flavin containing dimethylaniline monoxygenase 4)
- CCDC9 (coiled-coil domain containing 9)
- IFIT2 (interferon induced protein with tetratricopeptide repeats 2)
- CD300C (CD300c molecule)
- ZNF408 (zinc finger protein 408)
- ATG9A (autophagy related 9A)
- RNPEPL1 (arginyl aminopeptidase like 1)
- P2RY1 (purinergic receptor P2Y1)
- LINC00216 (long independently transcribed non-coding RNA 216)
- MLC1 (modulator of VRAC current 1)
- TUBA4B (tubulin alpha 4b)
- ACP6 (acid phosphatase 6, lysophosphatidic)
- NAA80 (N-alpha-acetyltransferase 80, NatH catalytic subunit)
- PPDPF (pancreatic progenitor cell differentiation and proliferation factor)
- COPG2IT1 (COPG2 imprinted transcript 1)
- TRAF2 (TNF receptor associated factor 2)
- BPHL (biphenyl hydrolase like)
- ADAM23 (ADAM metallopeptidase domain 23)
- ZNF862 (zinc finger protein 862)
- XPNPEP3 (X-prolyl aminopeptidase 3)
- CENPB (centromere protein B)
- ERCC2 (ERCC excision repair 2, TFIIH core complex helicase subunit)
- H3C2 (H3 clustered histone 2)
- LAMP5 (lysosome associated membrane protein 5)
- MKRN3 (makorin ring finger protein 3)
- BEST1 (bestrophin 1)
- PRKCZ (protein kinase C zeta)
- SLC9A1 (solute carrier family 9 member A1)
- RPP25 (ribonuclease P/MRP subunit p25)
- ALDH8A1 (aldehyde dehydrogenase 8 family member A1)
- GABRA4 (gamma-aminobutyric acid type A receptor subunit alpha4)
- SIK1 (salt inducible kinase 1)
- RPS6KA4 (ribosomal protein S6 kinase A4)
- GNRH1 (gonadotropin releasing hormone 1)
- MACF1 (microtubule actin crosslinking factor 1)
- CLIP2 (CAP-Gly domain containing linker protein 2)
- EMILIN2 (elastin microfibril interfacer 2)
- PSKH1 (protein serine kinase H1)
- USB1 (U6 snRNA biogenesis phosphodiesterase 1)
- LTBP2 (latent transforming growth factor beta binding protein 2)
- LOC100287590
- SLC35F6 (solute carrier family 35 member F6)
- ZNF492 (zinc finger protein 492)
- NINJ2 (ninjurin 2)
- FBXL6 (F-box and leucine rich repeat protein 6)
- ABCC2 (ATP binding cassette subfamily C member 2)
- ZNF778 (zinc finger protein 778)

Gene set: pizotifen-3134
